# CPC017 HEPG2 6H-vorinostat-10.0

Organism: Homo sapiens
Source: Enrichr library LINCS L1000 Chem Pert
Set type: genes differentially expressed after treatment with a drug or compound
Resource: https://clue.io/

Up-regulated or higher (184):
ACAT2, ACOX1, ACSBG2, ADAM23, ADIPOR1, AHCYL2, AIRIM, AKAP13, AKAP17A, ALAD, ALAS1, ALDH18A1, ALDH6A1, ALDH7A1, ALDOB, ALOXE3, ANGEL2, ANKMY1, ANXA9, APAF1, APBA1, APBB2, APOE, ARHGAP28, ARID1A,
ARIH1, ARL4C, ATN1, ATP5MG, ATP6V0A2, ATXN2L, BAP1, BAX, BCL6, BECN1, BHMT2, BIRC2, BMP10, BNIP3, C1orf35, C1QA, C1QB, C2orf72, C5, CA12, CA4, CA5BP1, CACNA1D, CALCRL, CAMK2B,
CAPN9, CAT, CBFB, CCKBR, CCNA1, CCNA2, CCND2, CCR9, CD1B, CD2BP2, CD3E, CD8B, CDKN2A, CDKN2D, CDS2, CEP72, CFH, CHCHD7, CHMP6, CHRD, CHRNA2, CIB2, CLDN15, CLEC16A, COCH,
COL18A1, COL1A1, CORO1A, CPN2, CPNE6, CREBL2, CREG1, CREM, CRH, CRYGA, CRYGB, CRYGC, CSNK1G2, CTBP2, CTNNA1, CUL3, CYP51A1, DAPK1, DBR1, DCTD, DDX52, DGCR8, DHRS12, DHRS7, DLGAP1,
DMAC2, DMTN, DMWD, DNAH3, DNAJC7, DNMT3L, DSG2, DST, DUSP1, EDNRA, EPOR, ESRRA, EXOC7, FAM182B, FBN1, FBXO24, FBXO42, FKBP6, FOSL2, FOXO4, FRS2, FSHB, FUT1, GADD45A, GALC,
GHR, GNAI3, GNAQ, GP6, GRN, GRTP1, GTF2H3, GUCY1B1, GUCY1B2, H2AX, HBS1L, HES1, HFE, HMGXB4, HRH4, IL17RC, IMP4, IMPDH1, ISOC1, ITGB3, JMJD7, LAMA3, MAP3K4, MCOLN1, NFATC3,
NIBAN1, NPAS2, NR0B1, NR0B2, NR2F6, NUDCD3, PAGR1, PATJ, PIK3R3, PLEKHM1, PLPBP, PLS1, PMPCA, PNLIPRP2, PPIG, PSMD9, PYY, RAB3GAP2, RARB, RFPL2, SLC14A2, ST3GAL6, ST6GALNAC2, TAF7L, TAF9B,
TCF20, TCP11L1, TEDC2, TM9SF3, WWC2, ZNF586, ZNF593, ZNF783, ZNHIT2

Down-regulated or lower (120):
GM2A, WNT6, DPYSL4, BBS9, AKR1C1, FPGT, TNPO2, PTPRK, TMEM161A, ACTR5, CYP2A7P1, KIR3DX1, NUSAP1, CACNA1I, CASKIN2, GAPDH, CDHR1, PDIA3, AKAP9, ATOSB, KIF17, CACNB1, UTP25, GTF2H5, EBP,
EIF5A, EHMT1, ARHGAP25, BRCA2, CPSF7, NTRK2, CLCNKB, CRYZ, KREMEN2, CLN3, CD81, SPAG1, SPAG7, RAB11FIP2, TGFB1, EP300, DOCK6, CSPG5, ERLIN1, CD40, HFE, PRDX6, AKIRIN2-AS1, APOC4, RABEPK,
ALX3, CLEC7A, HBB, MYBL2, CASP3, CDK5RAP3, PRR15L, B3GALT1, CXCR1, FHL2, DMP1, ADM, PREPL, BMP1, RFX5, FAM149B1, PDPK1, DAXX, P3H2, MNAT1, ARHGAP33, LOC100507619, ADSL, JMJD6, ARID5B,
HLA-DRA, FXYD7, METRN, HS6ST1, SHTN1, RASGRP2, ATP2B4, BBS7, DMAC2L, BMP4, AGER, HILPDA, DDX3X, IFNA16, CUL9, TMCO1, SMNDC1, RGS7, SH3BP5, ADAMTS8, FGA, PSMD10, AKR1A1, ASGR2, KAZN,
GPR137, NRTN, ATP6V1E1, CBFA2T2, GFAP, PIGF, BAHCC1, VPS72, IFNA14, ACTR2, OXA1L, CDH4, BBIP1, ANKRD12, CCL5, DEGS1, KCTD12, STAT5B, CCDC88A, ATG3
